Organism: Homo sapiens
Source: Enrichr library Old CMAP
Set type: genes differentially expressed after treatment with a drug or compound
Resource: http://www.broadinstitute.org/cmap/

Up-regulated or higher (100):
- EFR3B (EFR3 homolog B)
- SLC13A3 (solute carrier family 13 member 3)
- TAPT1 (transmembrane anterior posterior transformation 1)
- COLQ (collagen like tail subunit of asymmetric acetylcholinesterase)
- HCFC1 (host cell factor C1)
- CDH6 (cadherin 6)
- BMP1 (bone morphogenetic protein 1)
- IL13RA1 (interleukin 13 receptor subunit alpha 1)
- CHST7 (carbohydrate sulfotransferase 7)
- CRISPLD2 (cysteine rich secretory protein LCCL domain containing 2)
- MLLT3 (MLLT3 super elongation complex subunit)
- CLCA1 (chloride channel accessory 1)
- SDC2 (syndecan 2)
- NRCAM (neuronal cell adhesion molecule)
- TPST1 (tyrosylprotein sulfotransferase 1)
- RNF126P1 (ring finger protein 126 pseudogene 1)
- MARCHF1
- RBFOX1 (RNA binding fox-1 homolog 1)
- ATP9A (ATPase phospholipid transporting 9A)
- DUSP1 (dual specificity phosphatase 1)
- LOC100289563
- THBS1 (thrombospondin 1)
- ADAM28 (ADAM metallopeptidase domain 28)
- CIITA (class II major histocompatibility complex transactivator)
- OLAH (oleoyl-ACP hydrolase)
- BBS9 (Bardet-Biedl syndrome 9)
- CSGALNACT1 (chondroitin sulfate N-acetylgalactosaminyltransferase 1)
- CLEC4A (C-type lectin domain family 4 member A)
- TIMM8A (translocase of inner mitochondrial membrane 8A)
- FLJ11292
- SOCS1 (suppressor of cytokine signaling 1)
- MARCHF2
- UPP1 (uridine phosphorylase 1)
- RHOH (ras homolog family member H)
- LOC100128640
- FNDC3A (fibronectin type III domain containing 3A)
- RHOB (ras homolog family member B)
- ZBTB16 (zinc finger and BTB domain containing 16)
- VNN1 (vanin 1)
- BIN1 (bridging integrator 1)
- GLUL (glutamate-ammonia ligase)
- NPHP1 (nephrocystin 1)
- KCNJ2 (potassium inwardly rectifying channel subfamily J member 2)
- KLF9 (KLF transcription factor 9)
- FKBP5 (FKBP prolyl isomerase 5)
- MBD2 (methyl-CpG binding domain protein 2)
- SFRP4 (secreted frizzled related protein 4)
- STRN (striatin)
- TMT1A (thiol methyltransferase 1A)
- TSC22D3 (TSC22 domain family member 3)
- LOC100287076
- CAMK1D (calcium/calmodulin dependent protein kinase ID)
- PYCR3 (pyrroline-5-carboxylate reductase 3)
- FLOT1 (flotillin 1)
- SLAMF1 (signaling lymphocytic activation molecule family member 1)
- CDYL (chromodomain Y like)
- IFNA16 (interferon alpha 16)
- AREG (amphiregulin)
- SPTLC2 (serine palmitoyltransferase long chain base subunit 2)
- MUC1 (mucin 1, cell surface associated)
- CLTCL1 (clathrin heavy chain like 1)
- IL1R2 (interleukin 1 receptor type 2)
- SAMSN1 (SAM domain, SH3 domain and nuclear localization signals 1)
- SLC35E3 (solute carrier family 35 member E3)
- TCAF1 (TRPM8 channel associated factor 1)
- GALNT10 (polypeptide N-acetylgalactosaminyltransferase 10)
- IGHG1 (immunoglobulin heavy constant gamma 1 (G1m marker))
- ZNF862 (zinc finger protein 862)
- CXADR (CXADR cell adhesion molecule)
- MDM2 (MDM2 proto-oncogene)
- ZNF276 (zinc finger protein 276)
- ACSL1 (acyl-CoA synthetase long chain family member 1)
- ABHD6 (abhydrolase domain containing 6, acylglycerol lipase)
- DNAJB5 (DnaJ heat shock protein family (Hsp40) member B5)
- NUP50 (nucleoporin 50)
- PER1 (period circadian regulator 1)
- MCCC2 (methylcrotonyl-CoA carboxylase subunit 2)
- SOX15 (SRY-box transcription factor 15)
- LAMP1 (lysosome associated membrane protein 1)
- SHMT1 (serine hydroxymethyltransferase 1)
- SLC48A1 (solute carrier family 48 member 1)
- ADORA3 (adenosine A3 receptor)
- CSF2RA (colony stimulating factor 2 receptor subunit alpha)
- PRKCZ (protein kinase C zeta)
- RDH5 (retinol dehydrogenase 5)
- OR10J1 (olfactory receptor family 10 subfamily J member 1)
- PHC2 (polyhomeotic homolog 2)
- CACNB3 (calcium voltage-gated channel auxiliary subunit beta 3)
- HPGD (15-hydroxyprostaglandin dehydrogenase)
- INHBA (inhibin subunit beta A)
- LOC100288496
- RIPOR2 (RHO family interacting cell polarization regulator 2)
- ZNF234 (zinc finger protein 234)
- NOTCH4 (notch receptor 4)
- FLT3 (fms related receptor tyrosine kinase 3)
- CPD (carboxypeptidase D)
- PSTPIP2 (proline-serine-threonine phosphatase interacting protein 2)
- CD163 (CD163 molecule)
- MORN1 (MORN repeat containing 1)
- PCNX2 (pecanex 2)

Down-regulated or lower (100):
- IGLL3P (immunoglobulin lambda like polypeptide 3, pseudogene)
- OR7E156P (olfactory receptor family 7 subfamily E member 156 pseudogene)
- VEGFB (vascular endothelial growth factor B)
- MMP9 (matrix metallopeptidase 9)
- SPAG1 (sperm associated antigen 1)
- BTBD18 (BTB domain containing 18)
- USP19 (ubiquitin specific peptidase 19)
- GDPD3 (glycerophosphodiester phosphodiesterase domain containing 3)
- DOK5 (docking protein 5)
- MANSC1 (MANSC domain containing 1)
- TRPS1 (transcriptional repressor GATA binding 1)
- CNR2 (cannabinoid receptor 2)
- RIPK1 (receptor interacting serine/threonine kinase 1)
- PROCR (protein C receptor)
- PPP1R3C (protein phosphatase 1 regulatory subunit 3C)
- FCGR1A (Fc gamma receptor Ia)
- MTNAP1 (mitochondrial nucleoid associated protein 1)
- PRR4 (proline rich 4)
- CIC (capicua transcriptional repressor)
- CLEC2D (C-type lectin domain family 2 member D)
- IRF1 (interferon regulatory factor 1)
- OPA3 (outer mitochondrial membrane lipid metabolism regulator OPA3)
- ZBTB48 (zinc finger and BTB domain containing 48)
- PAFAH1B2 (platelet activating factor acetylhydrolase 1b catalytic subunit 2)
- CD86 (CD86 molecule)
- SCUBE3 (signal peptide, CUB domain and EGF like domain containing 3)
- DYSF (dysferlin)
- SH2D3C (SH2 domain containing 3C)
- SLC22A14 (solute carrier family 22 member 14)
- RAB13 (RAB13, member RAS oncogene family)
- SLC38A6 (solute carrier family 38 member 6)
- CDA (cytidine deaminase)
- CYTIP (cytohesin 1 interacting protein)
- CYP17A1 (cytochrome P450 family 17 subfamily A member 1)
- LHFPL6 (LHFPL tetraspan subfamily member 6)
- GPR85 (G protein-coupled receptor 85)
- TFEC (transcription factor EC)
- S100A12 (S100 calcium binding protein A12)
- XRCC3 (X-ray repair cross complementing 3)
- RGS13 (regulator of G protein signaling 13)
- NFE2 (nuclear factor, erythroid 2)
- AP5S1 (adaptor related protein complex 5 subunit sigma 1)
- FKBPL (FKBP prolyl isomerase like)
- APBB3 (amyloid beta precursor protein binding family B member 3)
- TIMM50 (translocase of inner mitochondrial membrane 50)
- LOC729164
- ZNF747 (zinc finger protein 747)
- RAB33A (RAB33A, member RAS oncogene family)
- HSPA6 (heat shock protein family A (Hsp70) member 6)
- KLK5 (kallikrein related peptidase 5)
- TBC1D19 (TBC1 domain family member 19)
- CCRL2 (C-C motif chemokine receptor like 2)
- ITGA2 (integrin subunit alpha 2)
- FNBP1L (formin binding protein 1 like)
- EGR3 (early growth response 3)
- MYL5 (myosin light chain 5)
- UNC119B (unc-119 lipid binding chaperone B)
- DGKG (diacylglycerol kinase gamma)
- ENPP2 (ectonucleotide pyrophosphatase/phosphodiesterase 2)
- PECR (peroxisomal trans-2-enoyl-CoA reductase)
- IL1B (interleukin 1 beta)
- RAB3IL1 (RAB3A interacting protein like 1)
- CFP (complement factor properdin)
- NFKBIL1 (NFKB inhibitor like 1)
- SLC2A6 (solute carrier family 2 member 6)
- CKB (creatine kinase B)
- STAT5A (signal transducer and activator of transcription 5A)
- CCL2 (C-C motif chemokine ligand 2)
- ACVR2A (activin A receptor type 2A)
- SHARPIN (SHANK associated RH domain interactor)
- H1-6 (H1.6 linker histone, cluster member)
- GJA1 (gap junction protein alpha 1)
- SULT1B1 (sulfotransferase family 1B member 1)
- H4C4 (H4 clustered histone 4)
- NRGN (neurogranin)
- FCGR2B (Fc gamma receptor IIb)
- RAB17 (RAB17, member RAS oncogene family)
- ASGR2 (asialoglycoprotein receptor 2)
- PPDPF (pancreatic progenitor cell differentiation and proliferation factor)
- LTB (lymphotoxin beta)
- VAT1 (vesicle amine transport 1)
- POLL (DNA polymerase lambda)
- PARG (poly(ADP-ribose) glycohydrolase)
- STX1A (syntaxin 1A)
- GRIP2 (glutamate receptor interacting protein 2)
- MAST3 (microtubule associated serine/threonine kinase 3)
- FBRS (fibrosin)
- CD14 (CD14 molecule)
- GPNMB (glycoprotein nmb)
- SLC25A22 (solute carrier family 25 member 22)
- ATP8B2 (ATPase phospholipid transporting 8B2)
- FAM50B (family with sequence similarity 50 member B)
- DGAT1 (diacylglycerol O-acyltransferase 1)
- CEP72 (centrosomal protein 72)
- PREX2 (phosphatidylinositol-3,4,5-trisphosphate dependent Rac exchange factor 2)
- PNOC (prepronociceptin)
- BNC2 (basonuclin zinc finger protein 2)
- RAC3 (Rac family small GTPase 3)
- MAPK3 (mitogen-activated protein kinase 3)
- PIAS3 (protein inhibitor of activated STAT 3)

Gene set: diflorasone-2142
